# MCF7 CURCUMIN 100NM 24H

Organism: Homo sapiens
Source: Enrichr library Sciplex Drug Perturbation Signatures 2025
Set type: genes differentially expressed after treatment with a drug or compound
Resource: https://jaspar.elixir.no/

Up-regulated or higher (496):
AAK1, ABAT, ABCC5, ABHD12, ABHD2, ACBD6, ADAMTS19, ADD1, ADIPOR2, AFDN, AGFG1, AGR2, AK1, ANK3, ANKRD13D, AP1S1, AP2A2, AP4E1, AP5S1, APBB2, APMAP, AREG, AREL1, ARHGAP24, ARID1B,
ARID4A, ARL15, ARL3, ARMH3, ARPC4-TTLL3, ARTN, ASAP1, ASPM, ASTN2, ASXL2, ATE1, ATF7IP2, ATP1B1, ATP5F1B, ATP6V0B, ATP8B2, ATRNL1, BAZ1B, BCAP31, BCAR3, BCKDHB, BCL2, BCL2L1, BICD2, BICRAL,
BIRC5, BIRC6, BLTP1, BMPR2, BRCA1, BRD3, BRD4, BTBD9, CADM1, CALCR, CALM1, CALM2, CAMKMT, CASK, CC2D1A, CCND1, CCNE2, CCNY, CCSER1, CD151, CD36, CD47, CDH18, CDK5RAP1, CDK8,
CENPE, CEP192, CEP350, CERS2, CHCHD3, CHD8, CHPF, CHUK, CKAP4, CLASP2, CLTB, CNKSR3, COP1, CORO1B, CPAP, CSDE1, CTBP2, CXXC5, DAND5, DAZAP1, DCAF7, DCDC2, DCPH1, DDAH1, DDHD1,
DDX56, DENND4C, DGKH, DHTKD1, DIAPH2, DIAPH3, DICER1, DIP2B, DIP2C, DLG1, DMWD, DNA2, DNAJC5, DNMBP, DOCK1, DPP8, DPP9, DST, ECHS1, ECPAS, EDC3, EEA1, EEF1AKMT1, EEF2, EIF3B,
EIF4G3, EIF5B, ELOF1, ELP2, EMP2, ENO1, EPC2, ERC1, ERGIC1, ERRFI1, ESR1, ETFA, EXOC6B, FAF1, FBXL17, FDPS, FHIT, FKBP4, FLNB, FREM2, FUT8, G2E3, GALNT2, GALNT3, GAPDH,
GAPVD1, GATA3, GGH, GLCCI1, GLE1, GLI3, GMDS, GNGT1, GOLGA4, GOLPH3, GPC6, GPRC5A, GREB1, GREB1L, GRHL2, GSE1, GSK3B, GTF2A1, H1-10, H2AC6, H2BC8, H3C4, HACD2, HADHA, HDAC2,
HDAC8, HECTD1, HECW2, HELLS, HERC1, HILPDA, HIVEP3, HNRNPA0, HNRNPA1, HNRNPA2B1, HNRNPU, HSP90AA1, HSPA9, HSPB1, HSPD1, IARS1, IFI27, IGFBP4, ILF2, INPP4B, IRF2BPL, ITCH, ITPK1, ITPRID2, JAK2,
JMJD1C, KCNJ3, KCTD3, KDELR1, KDM4B, KDM6B, KIAA0319L, KIAA0513, KLF6, KMT2D, KPNA2, KPNB1, KRIT1, KRT18, KRT19, KRT8, KSR2, LARGE1, LDLRAD4, LIMS1, LIN52, LMF1, LTBP1, LUC7L, LYPD6,
LYPD6B, MACF1, MACROD2, MAGI3, MAP3K1, MAP3K20, MAPK1IP1L, MAPKAP1, MAVS, MB21D2, MBD5, MBTPS1, MCM6, MDGA2, MED13, MEGF9, MFHAS1, MGME1, MIA3, MPP2, MRPL9, MRPS18B, MSH2, MSI2, MTHFD2,
MTMR6, MYB, MYCBP2, MYO9A, MYO9B, NAA25, NACC1, NCAM2, NCKAP5, NDUFV3, NECTIN1, NEDD4L, NEK10, NELFCD, NHSL1, NKAIN1, NPLOC4, NR6A1, NRG3, NSMCE2, NUCKS1, NUP107, NXNL2, OSGIN2, OST4,
P3H4, PACS1, PALLD, PALS1, PARD3B, PARD6B, PARG, PBX1, PCBD2, PDE8A, PDIA6, PDS5B, PEAK1, PEX13, PGLS, PHF3, PIK3C2B, PIK3CA, PKIB, PKM, PLOD2, PMEPA1, POLA1, POLG2, PPA1,
PPDPF, PPP1R12A, PPP1R13B, PPP2R5E, PPP3CA, PREX1, PRKCE, PRKD1, PROC, PRPF3, PRPF38B, PRPF8, PSMA4, PSMB5, PSMC3, PSMD1, PSMD11, PSMD2, PSMD8, PTBP2, PTGES2, PTK2, PTPN12, PTPN13, PTPRA,
PTPRF, PTPRJ, PTPRK, PYDC1, R3HDM1, R3HDM2, RAB3D, RAB3GAP1, RABGAP1, RAD51B, RALGAPA1, RALGAPA2, RALGPS1, RAP1A, RAPH1, RASGRP1, RASSF8, RBM17, RBM33, RBMS1, RBPJ, REEP3, REEP5, RERE, RGS6,
RHOBTB3, RHPN2, RNF139, RNF167, RNF24, ROBO1, ROCK2, RPS27A, RPS3, RSRC1, S100A11, SACK1B, SAMD1, SAMD12, SARS2, SATB2, SBF2, SCAF11, SCAI, SCD, SCD5, SDK1, SEC24A, SERF2, SETX,
SFXN2, SGMS1, SGPP1, SH3BP5, SH3D19, SHARPIN, SHROOM3, SIPA1L1, SIPA1L2, SIPA1L3, SLC25A2, SLC25A24, SLC25A5, SLC26A2, SLC35F5, SLC38A2, SLC39A6, SLC6A14, SLIT2, SMYD3, SNX29, SOS1, SOS2, SPTBN2, SQLE,
SREBF2, SRFBP1, SRGAP1, SRP14, ST3GAL2, STARD10, STARD13, STAT3, STC2, STK38, STOM, STX8, SYNE2, SYT12, TAF3, TANC1, TANC2, TASP1, TBC1D12, TBC1D5, TBC1D9, TBCE, TBL1X, TBX2, TCERG1,
TCF12, TCF20, TENM3, TENT2, TERF2IP, TFAP2C, TFF1, THBS1, THSD4, TIAM1, TK1, TMBIM6, TMEM135, TMEM164, TMEM64, TMPRSS4, TNFRSF12A, TNPO3, TNRC6C, TPD52, TPD52L1, TPR, TRAPPC6A, TRAPPC9, TRERF1,
TRIM33, TRIO, TRIQK, TTC3, TTLL10, TUBB, TUBB4B, TUBD1, TULP4, TYK2, UBE2H, UBE2I, UBL4A, UBR1, UBR4, UBR5, UBTF, UGDH, USP12, USP24, USP34, USP48, USP6NL, VEZT, VPS13A,
VPS13B, VPS41, WDHD1, WDR82, WWOX, XBP1, XPR1, XRCC5, XRN1, YARS1, YME1L1, ZC3H14, ZC3H3, ZFP36L2, ZFR, ZFYVE16, ZMAT2, ZNF106, ZNF217, ZNF292, ZNF609

Down-regulated or lower (498):
ZNF331, MGRN1, DCAF4, NOLC1, NPDC1, TPM4, NOP58, AMBRA1, RPS11, SHANK2, SGCG, RPL36, EIF4B, LDLR, QSOX1, PSPC1, STK24, SPPL3, INTS2, IQGAP1, UBE2D3, CREB3L2, WEE1, PARD3, TSC22D2,
SFMBT2, APOD, RPL29, RNASE1, HEXA, EEF1D, TMSB4X, MICAL3, NFIB, EXOC6, AGO3, CYB561, RNF149, WDR1, ASXL1, DIDO1, LLGL2, KCMF1, TMEM9, SCUBE2, IDH2, MACC1, EXT1, ZRANB3, GABPB2,
RPL37, UBC, VPS35, TRIM27, SYAP1, UBE3A, DYNC1H1, SMURF1, GIGYF2, DLG5, DNAJB14, TFRC, KPNA4, PCNX2, NFAT5, WWP2, BRI3BP, ARB2A, NMRAL1, ZC3HAV1, CDK6, ODR4, SERP1, MAP4K4, RPL11,
OXR1, RPL30, TMEM150C, RPL38, MYEF2, RUNX1, PER2, REST, SAPCD2, NUFIP2, ERBB3, ASCC3, CYRIB, KRT80, FAU, RANBP9, HIPK2, PCNX4, RPL39, MYH9, MRPL13, OGA, ATXN2, SYT1, MECP2,
ESYT1, PIP4K2A, CLTC, MICU1, RAP1B, NTMT1, SIDT1, ARHGAP11B, HLA-A, JUP, PFKP, CLDN7, DSCAM, UBE2Z, NECAB1, ZFHX3, CAPZB, RPL15, YWHAZ, AGO2, IPO7, RAB31, MGAT5, PAWR, SLMAP,
SEPTIN6, ZNF652, ATP9A, EVPL, SLC7A2, SHISA5, FGF13, SNRPD2, PTGES3, SFTPA2, FANCA, FMN1, NF2, YWHAE, CBR4, APPBP2, NVL, SP3, MED13L, VDAC2, TMEM131, PAN3, RAB2A, USP9X, SBNO1,
VMP1, SAP30BP, ARSG, IMMP2L, PCDH7, SRRM2, THRB, ACTG1, CCT7, POGZ, TMEM87A, BSG, MEIS2, RHOC, SLC6A4, NDUFB2, PDIA3, RPSA, SEC31A, SRPK1, ABHD3, EZR, RAB7A, DNAJC2, SUCLG2,
ARID4B, CRK, KDM6A, EPPK1, STAU1, SCAF8, PLEKHA6, CCDC47, ICMT, RC3H2, PHF12, RPS2, PPA2, BMP7, SMARCD2, LOC112694756, UBXN4, UBR2, BAZ1A, AP2S1, MARCHF6, GFRA1, GATAD2B, SINHCAF, URB1,
RPL37A, COX4I1, KDM4C, MUC1, PCBP3, SETD5, CDK13, GLYR1, CDC123, SSR1, LPP, IVD, PRPF6, RPL3, MAP4K5, PAPSS2, SPTAN1, TRIM28, MKI67, TCTN3, LRP1B, RPL32, SENP6, CELSR2, TET2,
CTSD, MARK3, CALR, TOP1, PIP5K1A, MMS19, RTF2, NCOA3, N4BP1, ATP6V1E1, PPIB, BZW2, RPS8, ITM2B, PSMD5, ZNF91, RALY, SND1, FOXK1, SULF2, WDR26, IRF3, CDK19, POLR1A, HNRNPH1,
RPL10A, MRFAP1, ESYT2, RPS6KB1, LRRFIP1, PGK1, ZDHHC24, PRR11, B4GALT1, RPS29, SLC38A1, NECTIN2, VAV2, ATP2C2, CLDN3, KMT2C, EIF4G1, ZNRF1, PFN1, TAPBP, KLHDC4, ZKSCAN1, NT5C3A, NFX1, EIF2AK1,
HS6ST3, LYPLA1, ATP13A3, AKAP8L, CELSR1, CYFIP1, CD81, RANBP17, TRIP12, RPS10, SKA2, RAB1A, PLCB1, HLTF, QSER1, SEMA3C, CUL5, KCNK6, PRICKLE2, ING5, DENR, CLPTM1, BLTP2, INTS6, GNPDA1,
PSMF1, FAM120B, CUX1, RNGTT, APRT, BRIP1, ZHX2, GTF3C4, ST7L, RAD51C, VAPA, NAP1L4, PPP6R2, IRS1, IGFBP5, RMDN1, SEC11A, TSC22D1, CMSS1, JARID2, FLNA, PRRC2B, RPL12, HDGFL3, MYO5C,
MBTD1, CSNK2A2, IFI6, PPM1D, EYA2, CARMIL1, ATXN1, AZIN1, PFKFB3, POLR2L, TRIM25, ABI1, GIPC1, MAP2K5, ADNP, BCAS1, ITGB1, MRTFA, COPB2, RPS15, MYOF, FOXP1, DNASE2, WIPF1, SRPK2,
LAPTM4A, SLC43A2, CST3, PRMT7, RPS9, DMXL2, SERINC5, IGF1R, CACNG4, RBM47, WWP1, EVL, TOR1AIP2, NDUFS1, SUPT4H1, ZCCHC7, MDM2, CYP1B1, PHF14, CENPF, AHNAK, UBE2D2, RPL27, BAZ2B, RPL4,
DHCR7, HSPA5, HIVEP1, FXYD3, RNF13, EZH2, NEBL, NMD3, COX8A, CMC2, SEMA4B, SNX14, NFATC2IP, ZMYM2, PBX3, RPL35A, VPS13D, PRKD2, TRIM37, PLEC, STAT1, ZDHHC12, SIK3, NRCAM, PPP4R1,
ERBIN, RPS6, WDR47, MYO16, MTDH, RAB22A, KHDRBS1, KDM7A, LNPEP, RARS2, CDK7, PRRT3, TBL1XR1, CELF1, PTRH2, RPS19, EPS15L1, PKN2, COPE, ABCA12, DPY19L4, PITPNC1, TOB1, CHURC1, RPLP0,
UBAP1, CCDC32, SEPTIN9, CMIP, TBCD, SYTL2, TASOR2, GMPS, CCDC170, SELENOS, GRB2, RPL21, RPL8, SMAD3, LY6E, MGA, TRAP1, SMG1, USP37, CLSTN1, RHEB, DNAJB6, RACK1, RPN1, RPS18,
HACD3, BCL2L13, CTSH, BCAS4, EIF2S1, ZNF627, LMNA, SPINT2, SLC12A2, SLC38A10, HDLBP, DSTN, ESCO1, UTRN, CANX, KAZN, RPS16, ITGB4, HEATR1, RPL34, SPTBN1, EIF4G2, TRA2A, TOP6BL, VAPB,
ARPC2, GLG1, PPP2R5C, PUM1, ANKRD11, RPL28, NT5C2, LARP1, RPLP1, SCAMP2, PCED1B, MROH1, SRGAP2, CTTN, SNX6, ABL2, RPS17, MIDEAS, ATXN7L1, UBAP2, RPRD2, PLCB4, RPS14
